# WNT7A

Organism: Homo sapiens
Source: Harmonizome dataset LINCS L1000 CMAP CRISPR Knockout Consensus Signatures
Set type: gene perturbation
Association: gene-gene associations by differential expression of gene A following perturbation of gene B
Measurement: gene expression by L1000 assay

wingless-type MMTV integration site family, member 7A. This gene is a member of the WNT gene family, which consists of structurally related genes that encode secreted signaling proteins. These proteins have been implicated in oncogenesis and in several developmental processes, including regulation of cell fate and patterning during embryogenesis. This gene is involved in the development of the anterior-posterior axis in the female reproductive tract, and also plays a critical role in uterine smooth muscle pattering and maintenance of adult uterine function. Mutations in this gene are associated with Fuhrmann and Al-Awadi/Raas-Rothschild/Schinzel phocomelia syndromes. [provided by RefSeq, Jul 2008] (NCBI Entrez Gene Database, 7476)

Increased expression (250):
AURKB, ANO10, PLA2G2A, AKR1C3, SEPTIN10, RARRES2, HACD3, SNRPB, ZDHHC6, ID1, SCNN1A, CPE, FHL1, ENPP2, ADH1B, BTG3, IMPA2, MDFIC, DHRS3, SNX7, RANBP1, CD99, RAD51AP1, PRDX2, TSPAN6,
FABP4, RTN1, CD200, CCNA2, MEIS2, COMMD10, CCNB2, NQO2, AKR1C2, CEMIP, TMEM230, CRABP2, AKR1B10, PCK1, KLHDC3, TPM4, NUDT21, MECOM, CKS1B, RNASEH2A, SST, SRSF1, MSH2, RPA3, EXOC5,
NREP, GARS1, MAT2B, DLGAP5, CLCA1, STON1, ILF2, UBE2E3, YIPF5, DAZAP2, POLE2, DFFA, MMP2, ATP5F1C, FCGBP, CEP15, ID3, GGH, FCER1A, ANXA2, DCK, GPC3, ACAT2, RGCC, OIP5,
BIRC5, PAFAH1B3, SPC25, GASK1B, CHKB, CHEK2, LGALS13, PSAT1, CRIP2, RNF130, GNAS, KIF5C, PDE4B, VPS72, RPS4Y1, MPZL2, PLN, SELENBP1, IFRD2, PEA15, TFRC, RBM3, FGL2, PGD, RPS5,
CAPZB, PRIM1, ITGA6, IVNS1ABP, S100A2, ACTL6A, GLO1, CA2, GINS2, SUMO3, ACKR3, HMGB1, RTN2, CLIC4, PCK2, CETN2, UGP2, GEMIN2, MAP2K6, IL10RB, EML4, SKIC8, CDCA3, ARG2, MFAP5,
SMCO4, HPGD, ME2, ANKS1B, STOML2, TLR4, TIMP3, RAB32, MRPS28, PRMT1, LUM, STMN2, P2RY14, SPTSSA, TFDP1, CLCA4, GLRX3, ARNT2, RCN2, ANP32A, SERPINF1, GIMAP4, NELL2, ATAD2, SLC2A4RG,
MYBL2, HOXB2, TMEM14B, LOX, NQO1, TAF9B, TRMT5, PRKRA, ID4, CASP1, PTGIS, RHOA, MYO5C, KRT20, AKR1C1, FBL, NDUFB6, SOX11, RPS6KA2, EGLN3, DEK, ADRA2A, CDCA4, ID2, MYCL,
ARRB2, CEP68, UQCRC2, PBK, CHN1, MCM5, XRCC6, KIF20A, HEBP2, IFT52, DDOST, DCUN1D4, TMEFF1, POSTN, TMSB15A, MYL9, ITSN1, PPARG, ASF1B, CHEK1, EMX2, YWHAH, GINS1, CAV2, PSMC3,
GPR65, MEOX2, CCL20, GOT1, CYC1, APEX1, ADSL, IDH2, MRPL13, HPF1, CITED2, SIVA1, CDK1, PRDX3, HAT1, GNAI3, ADGRL2, PGAP1, NMU, NUP37, SMC2, YEATS4, TMEM47, UQCRFS1, PUF60,
ACTG2, GET1, LPAR6, KLF6, TSPAN7, DYNLT1, FANCG, PCLAF, GTF2A2, PPP3CB, DYNC2H1, EIF4EBP1, CLIC5, ARPC5, KIF1B, CCNB1, COL3A1, CCNG1, NDUFS4, PSRC1, ATG5, PIMREG, PKP2, HDAC3, SRP72

Decreased expression (249):
IFI6, MT1X, PROM1, ISG15, PCDH9, APOD, HERC6, DNAJB1, MX1, RBM34, IFI27, MAP7, NOTCH2NLA, NFAT5, GAPDH, BRD2, SPINK2, ALCAM, TCN1, RRAGD, MKNK2, ADCY9, PHLDA1, HSPH1, GOLGA8H,
LIPG, USP7, CNOT4, HOXC6, IGFBP5, MT1H, HOXC10, HSPA1A, SPATA20, HMGCS1, BASP1, PARP12, CREBBP, SERPINE2, BTG1, IFI44L, SWAP70, TGFA, IRF7, HMOX1, ABAT, HIP1R, GATAD2A, LONP2, KCNJ16,
ARHGAP29, NOTCH2, GPRC5A, TFPI2, EFHD1, STK26, P2RX5, CSRP1, ECM1, DNAJB2, SYNE1, TRIM22, RGS4, MT1F, SMURF2, OAS2, ARMCX3, RETREG2, SCGB2A2, PTK2B, SAFB2, TSPYL5, TPP1, MT1G, TSLIG3A,
IFIT1, AFF1, SLC39A8, MT1E, SAT1, IPO13, TPSAB1, PLAAT3, YTHDF2, ENC1, BST2, COBL, MED13L, CXCL8, ZNF721, RPS27L, MAFB, TRIM8, EIF5B, TMEM87A, MINK1, SIDT2, SPOCK1, PIP, RBM15,
SLC35D1, NCF1C, SYT17, RRBP1, ZBTB16, MICAL2, H2BC12, CASP2, SUCO, PXDC1, ZNF160, SEC62, NME3, CDH2, GNA11, STAT1, TNFRSF10B, COL2A1, SNX11, IFIT3, AEBP1, VAV3, ALDH8A1, DNAJA3, TAP1,
MT1M, IGF2BP2, MT2A, SCPEP1, MTCL1, TMEM131L, TIMM22, DNAJC2, ARHGEF2, GLDC, MFAP3L, GEM, PLAAT4, LTBP2, IER5, RSAD2, SERPINB2, CRISPLD2, CTSD, FXR1, GADD45A, SFXN3, PPBP, WDTC1, PRRC2C,
TIPARP, ZMAT3, FTH1, PMEPA1, FN1, TSC22D2, KRT7, GGT1, HTRA1, SLC1A1, WASL, SOX9, CCL18, DIP2A, COPG1, PDPK1, MT1HL1, OAS3, SLC35F2, SUGP2, GSPT2, ZC3HAV1, TXLNA, ZDHHC11, COCH,
CEACAM6, LEF1, TOB1, STC2, AREG, FNDC3B, SMARCA2, TENT5A, LAMC2, ABCA3, CA12, RPS26, HERC5, OLIG2, RAPGEF2, LY6E, SEC31A, ACSL1, SECISBP2L, HECTD4, SLC2A6, NTRK2, SDC3, RAB8A, TIMP1,
NOL3, ABHD2, ATF5, PIP4K2C, FBXW12, KRT14, ZBTB43, IFIT5, ARID4B, DUSP4, QSOX1, PHLDA2, CRYAB, PDGFC, SOX4, CD81, DKK1, RCAN1, ZBTB38, PDXDC1, BBX, VAMP8, PABPC4, SEPHS2, NUP58,
ARPC5L, B3GAT1, LSM5, TSPYL1, SP100, FOXJ3, MYL1, LOC283683, RBBP6, SP110, HSPB8, H2BC5, CD79A, SNF8, TPD52, ELF5, HMGN3, USP47, ARHGEF18, PRKCZ, TMEM41B, NOAZFP, CCN2, MFHAS1

Link: https://ncbi.nlm.nih.gov/gene/7476
